# GSE249544,GSE249637 6 V 4 TEMOZOLOMIDE HUMAN

Organism: Homo sapiens
Source: Enrichr library RummaGEO DrugPerturbations 2025
Set type: genes differentially expressed after treatment with a drug or compound
Resource: https://rummageo.com/

Up-regulated or higher (42):
- ACSL1 (acyl-CoA synthetase long chain family member 1)
- ADGRL3 (adhesion G protein-coupled receptor L3)
- ANK3 (ankyrin 3)
- ARHGAP22 (Rho GTPase activating protein 22)
- ARID5B (AT-rich interaction domain 5B)
- BIN1 (bridging integrator 1)
- CACNB2 (calcium voltage-gated channel auxiliary subunit beta 2)
- CHST2 (carbohydrate sulfotransferase 2)
- CTNNA1 (catenin alpha 1)
- CUBN (cubilin)
- DDR2 (discoidin domain receptor tyrosine kinase 2)
- DKK1 (dickkopf Wnt signaling pathway inhibitor 1)
- EGR2 (early growth response 2)
- FAM13C (family with sequence similarity 13 member C)
- FNDC3A (fibronectin type III domain containing 3A)
- FRMD4A (FERM domain containing 4A)
- GPR158 (G protein-coupled receptor 158)
- GTF2IRD1 (GTF2I repeat domain containing 1)
- HKDC1 (hexokinase domain containing 1)
- IFIT5 (interferon induced protein with tetratricopeptide repeats 5)
- KIAA1217 (KIAA1217)
- KLF6 (KLF transcription factor 6)
- LRRTM3 (leucine rich repeat transmembrane neuronal 3)
- MED12 (mediator complex subunit 12)
- MGME1 (mitochondrial genome maintenance exonuclease 1)
- MTOR (mechanistic target of rapamycin kinase)
- NDUFS1 (NADH:ubiquinone oxidoreductase core subunit S1)
- NEBL (nebulette)
- NRP1 (neuropilin 1)
- OBSCN (obscurin, cytoskeletal calmodulin and titin-interacting RhoGEF)
- PBLD (phenazine biosynthesis like protein domain containing)
- PLXDC2 (plexin domain containing 2)
- PRTFDC1 (phosphoribosyl transferase domain containing 1)
- PTEN (phosphatase and tensin homolog)
- RALGAPA2 (Ral GTPase activating protein catalytic subunit alpha 2)
- RBPJ (recombination signal binding protein for immunoglobulin kappa J region)
- RPS6KA3 (ribosomal protein S6 kinase A3)
- SPOCK2 (SPARC (osteonectin), cwcv and kazal like domains proteoglycan 2)
- TMEM129 (transmembrane protein 129, E3 ubiquitin ligase)
- TMEM26 (transmembrane protein 26)
- ZNF22 (zinc finger protein 22)
- ZNF365 (zinc finger protein 365)

Down-regulated or lower (172):
FKBP10, HSP90AB1, LZTS1, GSTO1, PMP2, TM9SF3, DDX5, BTRC, CAPZA1, SPON1, RAB1B, CLNS1A, NCOR1, DLG5, REV3L, MUSK, MPRIP, STT3A, VSTM4, DNMBP, PSD3, NPM3, CALHM2, AFG3L2, MARCHF5,
SOX6, LZTS2, HECTD2, ZNF518A, MTA2, NDUFB8, TPR, RRP12, STIP1, GHITM, FIBP, NCAM1, NOC3L, EFEMP2, MIB1, GAPDH, ATP6V0A1, DNM1L, MACROH2A2, CUEDC2, OGA, TBC1D12, CACUL1, TPD52, CDHR1,
RAB30, EEF1G, SHOC2, SLK, MAP4K4, GRID1, RSF1, GOLT1A, HELLS, UBA2, GSTK1, DTNA, CAPN5, ATG13, DNAJA1, GLRX3, MYO9B, SCRN1, HIF1AN, B4GALNT4, HNRNPUL2, ZFTA, PKN1, ALDH18A1, IDE,
RPP30, SH2D3C, SCD, UBXN1, PCF11, MMS19, SF1, LCOR, EXOC6, ABLIM1, FAM181B, TRUB1, SLIT3, PDCD11, SPTBN2, SFXN3, HSD17B12, PPP1R3C, DPCD, TMPRSS5, PPME1, COLGALT1, KIF11, PPP2R1B, GAB2,
CCSER2, POLR2G, GANAB, PPRC1, MCMBP, PTGES2, RAB6A, LDB2, CEP55, PCNX3, ATL3, TNKS2, LDHA, PTAR1, CCNJ, PLCE1, RPS24, TBL1XR1, FADS2, ACTR1A, BTAF1, BKGD, CDK14, PCGF5, BMPR1A,
ZNF714, MTCH2, TSPAN14, ZCCHC24, RPS13, DCLRE1A, ALG8, SEC23IP, TCTN3, SIPA1L2, FBXW4, COX15, ACTR3, PDZD8, CAVIN1, RTN3, RBM4, KLC3, JAM3, VDAC2, GAP43, CDK6, SLC35F5, RDX, PGAM4,
FAT3, SIK2, ERLIN1, NOLC1, BAG3, TOP2A, CPSF7, FAM107B, FLCN, C2CD3, RPS3, ROM1, FZD9, CCND2, ENTPD1, DBN1, BORCS7, VPS72, ADGRG1, STAT3, H2AX, PRCP

Study: GSE249544, GSE249637
